# Pten KD mouse GSE29010 sample 2875

Organism: Mus musculus
Source: Enrichr library Gene Perturbations from GEO
Set type: genes differentially expressed after knockdown, knockout, mutation or overexpression of the named gene
Resource: http://www.ncbi.nlm.nih.gov/geo/

Up-regulated or higher (185):
2010204K13Rik, Abcb6, Ablim1, Acacb, Acp6, Acy3, Adam8, Adss1, Aebp1, Akr1c13, Alad, Aldh2, Aldh3a1, Aldh3b1, Angptl6, Ankrd33b, Aox1, Apobec3, Aqp5, Arhgap18, Arrb2, Avil, Bbln, Blnk, C8g,
Cadm1, Card10, Cbr2, Ccn5, Cct2, Cd68, Cd74, Cda, Cdc25b, Cdc45, Cdkn2a, Cdsn, Cenpk, Cenpm, Cfh, Chaf1b, Chtf18, Clec11a, Clec4d, Cryzl1, Cth, Cxcl15, Cyba, Cyp7b1, Ddah2,
Ddt, Ddx3y, Dhfr, Dnmt1, Gpt, Echdc3, Lbp, Elovl6, Eno3, Epb41l4a, Eps8l2, Ets2, Ezr, Fbln1, Fbxl15, Fbxo2, Flt1, Foxa1, Gdf15, Gdpd1, Gdpd5, Gm6756, Gmnn, Gsta1, Gsta2,
Gstm2, Gstt3, H2-M3, Hexd, Hmga1b, Hmgn2-ps1, Hoxb9, Idi1, Ift57, Il18, Il33, Il36a, Itga3, Itgb2, Itgb7, Itpr3, Kcnab2, Lama5, Lig1, Lmo7, LOC100504949, Lonp1, Lyz2, Map3k5, Gck,
Mgst2, Mindy1, Mmp13, Mmp3, Mmp9, Msln, Mtbp, Mthfd2, Myg1, Mylk, Ndrg1, Ndrg2, Nherf1, Nhsl3, Nol3, Nrp2, Nt5dc2, Nudt14, Nudt9, Pcbd2, Pck2, Pcolce2, Pdxp, Pex39, Phex,
Phpt1, Phyhd1, Pim2, Pip5k1b, Pla2g7, Plac8, Plec, Ccn3, Plxnd1, Pnkd, Podxl, Pola1, Pold2, Ppbp, Ppl, Prkg2, Psph, Ptn, Rab5c, Raet1a, Reep6, Retreg1, Rfc4, Ropn1l, Rps6ka1,
Rrad, Rspo1, Sema5a, Serpine2, Slc11a1, Slc25a13, Slc27a1, Slc7a11, Slco1a6, Slpi, Acat2, Sord, Xdh, Stac2, Stfa3, Syt17, Tcf19, Timeless, Tk1, Tm7sf2, Tmem176a, Tmem98, Tnfrsf9, Tnfsf13, Trib3, Tspan15,
Upp1, Vwf, Wasf1, Wdr90, Xlr3b, Xrcc6, Xtbd1, Yeats4, Zic1

Down-regulated or lower (415):
2610005L07Rik, 4921524J17Rik, 6820431F20Rik, Abi3bp, Acbd3, Ackr3, Acot1, Adam12, Adamts5, Adamts1, Adgra2, Adgre5, Adh1, Adh7, Adm, Agt, Akap12, Akip1, Aldh1a1, Aldh1a7, Amotl2, Ankrd1, Ankrd44, Anxa8, Apaf1, Areg,
Arf2, Arhgdib, Arid5b, Armcx1, Armcx3, Asb5, Bnc1, Ass1, Atp11c, Atp6v0e2, B3galnt1, B3gnt9, Bambi, Bcl3, Bdnf, Bmpr2, Bscl2, Bst2, Btbd3, Btg2, C1galt1, C1ql3, C3ar1, C4bp, Calhm5,
Cap2, Cavin2, Cavin3, Cbr1, Ccn1, Ccn2, Ccng1, Cd109, Cd248, Cd302, Cd34, Cd44, Cd80, Cdc27, Cdh10, Cdh11, Cdh2, Cdkn1a, Cdo1, Cdr2, Cebpa, Cemip, Ces2e, Ces2g, Cfap97,
Cgref1, Ch25h, Chmp1b, Chn1, Chst7, Clasp1, Clmp, Clu, Col10a1, Col11a1, Col12a1, Col1a2, Col2a1, Col3a1, Col4a1, Col4a2, Col5a1, Col5a2, Col6a2, Cpeb1, Cpt1a, Crct1, Creb3l1, Crim1, Crip2,
Crlf1, Cryab, Csgalnact1, Cspg4, Cst6, Ctla2a, Ctps1, Ctsh, Cxcl12, Cxcl2, Cxcl5, Dach2, Dcn, Ddit4l, Dipk1b, Dkk3, Dnaja4, Dnm3os, Dpysl3, Dram1, Dusp1, Ebf1, Egr1, Elf1, Emp1,
Eno2, Epha4, Ephx2, Epm2aip1, Ereg, F3, Fabp5, Fabp7, Fam110c, Fam114a1, Fam13b, Fam43a, Fas, Fbln2, Fbln5, Fbn1, Fermt2, Fgf7, Fhdc1, Fhl1, Fhl2, Fkbp7, Fkbp9, Fmr1, Fndc3a,
Fos, Foxc2, Foxg1, Fst, Fstl1, Fstl3, Fxyd5, Fzd8, G6pc3, Gadd45g, Galnt1, Gap43, Gas6, Gask1b, Rgs16, Ggta1, Gm7334, Gnai1, Gnb4, Golga4, Golim4, Gphn, Grb14, Gspt2, H19,
H2-T23, H2bc13, H2bc22, H2bc23, H2bc4, H3c14, H3c15, H4c2, H4c3, H4c8, Has2, Hbegf, Hdgfl3, Hebp1, Hipk3, Hp, Hs6st2, Hspa1a, Hspa1b, Htatip2, Ifit1, Ifit2, Ifit3, Igfbp2, Iigp1,
Il6, Il6st, Il7, Inhba, Inhbb, Ino80c, Irgm1, Isg15, Islr, Itm2a, Jak1, Jam2, Jun, Kank3, Kctd12, Kdelr3, Kitl, Klf2, Klf4, Klhdc8a, Klhl24, L1cam, L3hypdh, Lama4, Lats1,
Lce3a, Ldaf1, Leprot, Lgalsl, LOC100504837, Lox, Loxl1, Loxl2, Lrrc8c, Ltbp2, Ly6a, Lysmd2, Mageh1, Man1a, Man2a1, Map3k8, Map4k5, Mapk12, Ebf3, Medag, Meg3, Mfap5, Mgp, Mid2, Mmp14,
Mmp16, Morc4, Mrgprf, Mustn1, Myl9, Ndn, Ndrg4, Ngef, Ngf, Nid2, Nkd2, Noct, Npr3, Npy1r, Nqo1, Nr2f1, Nr3c1, Nrep, Nrp1, Olr1, Osmr, Osr1, P3h1, P3h3, P4ha1,
Pacs1, Papss2, Pard6g, Parm1, Parp12, Parp9, Pcdhb16, Pcdhb17, Pcdhb9, Pde1a, Pdgfrb, Pdlim5, Penk, Perp, Pitx2, Pkia, Pla2g15, Plat, Plk2, Plscr2, Plxdc2, Plxna1, Pmaip1, Pmepa1, Prelp,
Prkar1b, Prkg1, Prl8a9, Prrx1, Prss23, Psd3, Ptgfr, Ptgs2, Ptx3, Qng1, Rab18, Rab29, Ralgapa1, Rbp1, Rcan1, Rcn3, Rdh10, Reck, Renbp, Repin1, Rgs4, Rhob, Rian, Rictor, Ripk3,
Ripor2, Rnase4, Rnd3, Rock1, Rras2, Rspo2, Rtl8c, Rtp4, Runx1t1, S1pr3, Saa3, Samd4, Scmh1, Sec23a, Sema3c, Serpina3n, Serpinb1a, Serpinb9b, Serpinb9h, Serpine1, Serping1, Sfrp1, Sgk1, Sh3bp5, Slc12a4,
Slc19a2, Slc1a6, Slc20a1, Slc22a4, Slc24a3, Nat2, Slc39a6, Slc43a3, Slc7a6, Slit3, Smpdl3a, Snhg14, Snta1, Sorcs2, Spcs3, Sprr2f, Srpx2, Ss18, Stmn2, Suco, Svep1, Tagln, Tbx18, Tcaf2, Tceal1,
Tfpi, Tgfb3, Tgoln1, Thbd, Thbs1, Timp1, Timp3, Tlr1, Tm4sf1, Tmeff2, Tmem185b, Tmem223, Tmem35a, Tmem47, Tmod3, Tnc, Tnfrsf11b, Tnfrsf23, Tollip, Tram1l1, Tslp, Tsnax, Tspan6, Ttc39b, Tubb2a-ps2,
Tubb2b, Tubb3, Tuft1, Txndc16, Txnrd1, Uchl1, Ugcg, Usp18, Usp24, Vcan, Vcl, Zfa-ps, Zfp110, Zfp422

Study: GSE29010
